Set: CRCGN017_MCF10A.TP53.M_24H:G02
Species: Homo sapiens
Database: Harmonizome dataset Carcinogenome Chemical Perturbation Carcinogenicity Signatures
Description: tris(1-chloro-2-propanyl) phosphate 33.66 um perturbation at 24 h in MCF10A.TP53.M (Carcinogenome)
Set type: small molecule perturbation
Association: gene-small molecule perturbation associations by differential expression of gene following small molecule perturbation
Measurement: gene expression by L1000 assay

Increased expression (15):
- VAV3 (vav guanine nucleotide exchange factor 3)
- KIF5C (kinesin family member 5C)
- DYRK3 (dual specificity tyrosine phosphorylation regulated kinase 3)
- ST6GALNAC2 (ST6 N-acetylgalactosaminide alpha-2,6-sialyltransferase 2)
- TSEN2 (tRNA splicing endonuclease subunit 2)
- TSPAN6 (tetraspanin 6)
- TBXA2R (thromboxane A2 receptor)
- RPS6KA1 (ribosomal protein S6 kinase A1)
- LY6G6F-LY6G6D (LY6G6F-LY6G6D readthrough)
- WASF1 (WASP family member 1)
- PACSIN3 (protein kinase C and casein kinase substrate in neurons 3)
- SYNGAP1 (synaptic Ras GTPase activating protein 1)
- CHAC1 (ChaC glutathione specific gamma-glutamylcyclotransferase 1)
- FN3KRP (fructosamine 3 kinase related protein)
- PLSCR3 (phospholipid scramblase 3)

Decreased expression (10):
NRIP1, SCYL3, TOR1A, CRK, TOMM70, CHORDC1, CIAPIN1, BPHL, RGS2, NOD2
